CPC005 A375 24H-mbcq-10.0
Homo sapiens, Enrichr library LINCS L1000 Chem Pert

Set type: genes differentially expressed after treatment with a drug or compound
Resource: https://clue.io/

Up-regulated or higher (64):
- DSTNP2 (DSTN pseudogene 2)
- DR1 (down-regulator of transcription 1)
- MAP2K2 (mitogen-activated protein kinase kinase 2)
- TADA3 (transcriptional adaptor 3)
- MCTP1 (multiple C2 and transmembrane domain containing 1)
- AP2B1 (adaptor related protein complex 2 subunit beta 1)
- BCAP29 (B cell receptor associated protein 29)
- ARMC9 (armadillo repeat containing 9)
- ZWILCH (zwilch kinetochore protein)
- KLK13 (kallikrein related peptidase 13)
- HNRNPL (heterogeneous nuclear ribonucleoprotein L)
- OR2B2 (olfactory receptor family 2 subfamily B member 2)
- CDC14B (cell division cycle 14B)
- POP4 (POP4 ribonuclease P/MRP subunit)
- CEP76 (centrosomal protein 76)
- IFNA2 (interferon alpha 2)
- KDM4B (lysine demethylase 4B)
- ADRA2B (adrenoceptor alpha 2B)
- EDA (ectodysplasin A)
- ARID1A (AT-rich interaction domain 1A)
- TAPBPL (TAP binding protein like)
- CDK10 (cyclin dependent kinase 10)
- ASRGL1 (asparaginase and isoaspartyl peptidase 1)
- AMIGO2 (adhesion molecule with Ig like domain 2)
- ADCY2 (adenylate cyclase 2)
- BAZ2A (bromodomain adjacent to zinc finger domain 2A)
- GPATCH8 (G-patch domain containing 8)
- ZXDB (zinc finger X-linked duplicated B)
- ALDH7A1 (aldehyde dehydrogenase 7 family member A1)
- MRM2 (mitochondrial rRNA methyltransferase 2)
- OR10J1 (olfactory receptor family 10 subfamily J member 1)
- CPOX (coproporphyrinogen oxidase)
- AGK (acylglycerol kinase)
- ANAPC5 (anaphase promoting complex subunit 5)
- ZWINT (ZW10 interacting kinetochore protein)
- ATP13A1 (ATPase 13A1)
- MTMR7 (myotubularin related protein 7)
- BMP8A (bone morphogenetic protein 8a)
- JAG1 (jagged canonical Notch ligand 1)
- ALDH18A1 (aldehyde dehydrogenase 18 family member A1)
- NBR1 (NBR1 autophagy cargo receptor)
- MEIS3P1 (Meis homeobox 3 pseudogene 1)
- AFF1 (ALF transcription elongation factor 1)
- MTERF3 (mitochondrial transcription termination factor 3)
- AMDHD2 (amidohydrolase domain containing 2)
- NCR3 (natural cytotoxicity triggering receptor 3)
- NHLRC2 (NHL repeat containing 2)
- NOX4 (NADPH oxidase 4)
- ZXDC (ZXD family zinc finger C)
- OXA1L (OXA1L mitochondrial inner membrane insertase)
- BMP15 (bone morphogenetic protein 15)
- ATP6V0C (ATPase H+ transporting V0 subunit c)
- HLA-DRA (major histocompatibility complex, class II, DR alpha)
- FCER1G (Fc epsilon receptor Ig)
- ARHGAP28 (Rho GTPase activating protein 28)
- ULK2 (unc-51 like autophagy activating kinase 2)
- ACSBG1 (acyl-CoA synthetase bubblegum family member 1)
- ECEL1 (endothelin converting enzyme like 1)
- ARHGEF17 (Rho guanine nucleotide exchange factor 17)
- BMP3 (bone morphogenetic protein 3)
- FGA (fibrinogen alpha chain)
- KLHL26 (kelch like family member 26)
- CYLC1 (cylicin 1)
- LDB3 (LIM domain binding 3)

Down-regulated or lower (45):
NR3C1, APAF1, ASIC2, PGM1, ABL2, MPC2, HTR2C, GMNN, RECK, CCL8, TUBB6, CDK17, HLTF, BBX, CORIN, PAH, CWH43, AIMP2, LDHA, CDC45, CCND1, AP1M2, CALML5, GBX2, HTR5A,
NRL, MISP, ASGR1, ARID1A, TIMM9, XRCC4, AK2, CMC2, UTP25, HTR3A, NIPSNAP1, AMBP, DEXI, TGFB2, NPEPL1, PCM1, GOLGB1, KCNJ12, ZNF443, CIAPIN1
